Organism: Homo sapiens
Source: Enrichr library HDSigDB Human 2021
Set type: gene signatures collected for Huntington's disease research
Resource: https://www.hdinhd.org/

Genes (775):
ABCA17P, ABCC12, ABCC8, ABHD14A, ABI3BP, ABLIM2, ACKR2, ACTN2, ACVR1C, ACY1, ADAM12, ADAMTS2, ADAMTS3, ADCY5, ADCY9, ADGRB2, ADGRF4, ADORA1, ADORA2A, ADRA2B, ADRA2C, AGFG2, AGTR1, AHCY, AIFM3,
AJAP1, AKAP5, AKAP9, AKT2, AKT3, ALCAM, ALDH8A1, ALOX12B, AMZ1, ANKRD33B, ANKRD35, ANKRD63, ANKS1B, ANO2, ANO3, AOAH, ARG2, ARHGAP10, ARHGEF33, ARHGEF39, ARID3B, ARPP19, ARPP21, ARSI, ASB2,
ASB9, ASPHD2, ATF6, ATP1A1, ATP2B1, ATP2B2, ATXN1, BACE2, BAIAP2, BANK1, BCL11B, BCL2L15, BCR, BIRC7, BLOC1S1, BLVRB, BMP7, BMPER, BNIP3, BORA, BPIFB1, BPIFB3, BRMS1, BSPH1, CA11,
CA12, CA2, CA5B, CABLES1, CACNA1E, CACNA1I, CACNA2D3, CACNB1, CACNB3, CACNG4, CALM1, CALN1, CAMK1D, CAMK1G, CAMK2B, CAMK2N1, CAMK4, CAMKK1, CAMKK2, CAMKV, CAP1, CATSPERD, CBR3, CCDC187, CCDC191,
CCDC3, CCDC42, CCDC78, CCDC88C, CCL25, CCM2, CCNA2, CCNO, CD247, CD4, CD59, CDC25B, CDC42EP3, CDCP1, CDH13, CDH9, CDK17, CDKL5, CENPW, CFAP300, CFAP57, CHAT, CHID1, CHN1, CHRDL1,
CHRM4, CHST15, CHST4, CIAO3, CIB3, CKB, CLCN1, CLDN1, CLDN23, CLEC12A, CLEC1B, CLEC9A, CLSPN, CNKSR2, CNR1, CNTN4, CNTN5, CNTNAP1, CNTNAP3, CNTNAP3B, CNTNAP3C, COCH, COL19A1, COL20A1, COL6A4P1,
COL6A4P2, COL6A5, COLEC11, CORO2A, COX6A2, CPB1, CPLANE2, CPNE5, CPNE9, CRACDL, CRISPLD1, CRYM, CSNK2A2IP, CST6, CTXN1, CYLD, CYP27B1, CYP2AB1P, CYP2S1, CYP46A1, CYTIP, DACH1, DBP, DCLK1, DDIT4L,
DDN, DDX11, DDX11L8, DDX12P, DEGS1, DEPTOR, DGAT2L6, DGKB, DGKI, DGLUCY, DHRS3, DIO2, DIRAS2, DLGAP3, DMKN, DNAAF11, DNAH1, DNAJC8, DNHD1, DOK3, DOK4, DPH1, DPP4, DPY19L3, DRD1,
DRD2, DRD5, DTNB, DUSP13B, DUSP14, DUSP19, DUSP6, ECEL1, EFNA3, EGR1, EGR2, EGR3, EIF4EBP1, ELAPOR1, EML1, EPHX1, ERC2, ERLIN1, ETFRF1, F2RL2, FADS1, FAM117A, FAM131B, FAM163B, FAM184B,
FAM43A, FAM78A, FANCB, FANCD2, FAT2, FBLIM1, FBLN5, FBXW7, FDFT1, FFAR3, FGGY, FHIP2B, FIBCD1, FLNA, FREM3, FST, FSTL4, FXYD3, GABRA6, GABRD, GABRP, GALNT18, GATB, GBX1, GCNT2,
GDPD5, GFM2, GIPC2, GLCE, GLP2R, GMFG, GNAT2, GNB3, GNG7, GPAT2, GPCPD1, GPM6B, GPR12, GPR139, GPR158, GPR171, GPR26, GPR42, GPR6, GPR83, GPR88, GPRIN3, GPX6, GRAP2, GREM1,
GRIA3, GRIK2, GRIK5, GRIN2A, GRIN2B, GRIN2C, GRM1, GRM3, GRM4, GRM5, GRP, GSG1, GSG1L, GUCY2C, HBEGF, HEBP1, HINT2, HLA-DMA, HLF, HOMER1, HPCA, HPN, HRAS, HRH3, HRK,
HSPB8, HTR1B, HTR2A, HTR4, HVCN1, ICAM5, ID2, ID4, IDO1, IER5, IER5L, IFI27, IFI27L1, IFI27L2, IGFBP4, IGSF9, IKZF3, IL10RA, IL11RA, IL17RC, IL1RAPL2, IL20RA, IL2RB, INF2, INKA2,
INPP5J, INSIG1, INSYN1, IQGAP2, IQUB, ISYNA1, ITGA5, ITGA9, ITPKA, ITPR1, IVNS1ABP, JPH4, KASH5, KAZN, KCNA10, KCNA4, KCNAB1, KCND2, KCNH3, KCNH4, KCNIP2, KCNIP3, KCNJ1, KCNJ4, KCNK1,
KCNK2, KCNQ3, KCNQ5, KCNS2, KCNS3, KCNV1, KCNV2, KCTD16, KCTD17, KDM3A, KDM4B, KIAA1549L, KIF27, KITLG, KLF10, KLF16, KLF17, KLHL2, KLHL40, KREMEN1, KRT222, KRT72, KRT73, KRT9, L3MBTL4,
LAMC2, LARS2, LCT, LDHD, LDLRAD4, LIN7B, LINGO3, LMO2, LPCAT4, LRRC1, LRRC10B, LRRC20, LRRC30, LRRC61, LRRC7, LRRK2, LRTM2, LYNX1, LYNX1-SLURP2, LZTS3, MAB21L4, MAFA, MAL2, MAP6D1, MAPK4,
MAS1, MBTPS1, MC3R, MCF2L, MCHR1, MCTS1, MDGA2, MEI1, METTL17, METTL24, MGAT4B, MGAT5B, MGLL, MINK1, MMP17, MORC2, MOXD1, MPZL3, MROH8, MSMO1, MSRA, MTTP, MXD1, MYH7B, MYO15A,
MYO1A, MYO1B, MYO3B, MYO5B, MYO5C, MYO7B, MYRIP, MYT1L, N4BP3, NAB2, NAIP, NAXD, NDUFA13, NDUFB4, NECAB1, NECAB2, NEDD4L, NEK2, NETO2, NEU2, NGEF, NIN, NLRP10, NLRP5, NLRP6,
NME4, NOS1, NOXRED1, NPAS2, NPTN, NPTX2, NR1D1, NREP, NRIP1, NRN1L, NTF3, NTRK1, NTRK3, NUP35, NXPH1, OAS1, OBSCN, OCM, OCM2, ODF4, OPRD1, OPRK1, OR2Y1, OR3A1, OR3A3,
OR4E1, OR8B4, OSBP2, OSBPL8, OTOF, OTULINL, OVGP1, P3H3, PACSIN2, PAPLN, PARS2, PCMTD1, PCP4, PCSK2, PDE10A, PDE1B, PDE2A, PDE7B, PDP1, PDPK1, PDPK2P, PDZD2, PELI2, PENK, PER1,
PGAM2, PGBD5, PHACTR1, PHEX, PHYHIP, PIK3C2B, PITPNM2, PITPNM3, PIWIL2, PKHD1L1, PLAG1, PLB1, PLCB1, PLCL2, PLCXD1, PLEKHA5, PLEKHG4, PLK2, PMEPA1, PNPLA1, POLN, POSTN, PPP1CA, PPP1R12C, PPP1R16B,
PPP1R1A, PPP1R1B, PPP1R9A, PPP1R9B, PPP2R2A, PPP3CA, PPP4R4, PRCD, PRDM5, PRDM6, PRIMA1, PRKCB, PRKCH, PRMT8, PRODH2, PRR7, PRRT4, PRSS33, PRSS56, PSD, PSRC1, PTCD1, PTCHD1, PTGDR, PTK2B,
PTPN5, PTPN7, PWWP2B, PXDN, QRFPR, RAB15, RAB27B, RAB37, RAB40A, RAB40AL, RAB40B, RAMP1, RAP1GAP, RARB, RASD2, RASGEF1A, RASGEF1B, RASGEF1C, RASGRP1, RASGRP2, RASL10A, RASL10B, RASSF7, RBCK1, RBFOX1,
RCN1, RDH16, REC8, REM2, RFC5, RGS10, RGS11, RGS14, RGS2, RGS4, RGS7BP, RGS9, RHBDL3, RHOBTB2, RHPN1, RILP, RIN1, RIPK4, RNF112, RNF144A, RNF166, RNF183, ROBO3, ROR1, RPRML,
RPS6KA4, RRAGD, RSPO1, RUFY4, RXRG, RYR1, S100A3, S100PBP, SAMD1, SAXO1, SBK1, SBSN, SBSPON, SCARB1, SCN2B, SCN4B, SCRN3, SEC14L1, SEC14L2, SEC14L3, SEMA5B, SEPTIN5, SERPINA7, SERPINA9, SERPINB1,
SERPINB6, SEZ6, SH2D5, SH3BGRL2, SH3PXD2A, SH3RF2, SHB, SHF, SHISA2, SHISA9, SHKBP1, SIL1, SIPA1L1, SIRT7, SKIL, SLC10A4, SLC16A6, SLC17A8, SLC1A2, SLC24A4, SLC26A5, SLC28A1, SLC39A5, SLC4A11, SLC4A4,
SLC5A1, SLC5A10, SLC5A7, SLC8A2, SLC9B2, SLCO2A1, SLMAP, SMAD3, SMIM35, SMPD3, SMURF1, SNTB2, SNTN, SNW1, SNX25, SOCS2, SOHLH1, SORBS2, SORCS2, SORT1, SOWAHB, SPACA9, SPATA16, SPATA21, SPINT1,
SPMAP2, SPOCK3, SPTBN2, SPTSSB, SRPX, SSBP4, SSTR5, ST8SIA2, ST8SIA3, STAC3, STAR, STARD10, STC1, STK26, STK32A, STK39, STRA6LP, STRN, SULT2A1, SV2C, SYCP2, SYNDIG1L, SYNPO2, SYNPR, SYT10,
SYT12, SYT2, SYTL5, TACC1, TACR1, TACR3, TBC1D4, TBC1D8, TCF7, TDRP, TEF, TESC, TFR2, TGM5, TIAM2, TLCD3A, TLE2, TLL1, TLNRD1, TMEM114, TMEM116, TMEM132A, TMEM132B, TMEM143, TMEM14A,
TMEM158, TMEM191B, TMEM191C, TMEM263, TMOD1, TMPRSS2, TMPRSS6, TMPRSS9, TOMM70, TOP1MT, TPM1, TPST1, TPTE, TPTE2, TRANK1, TRIB2, TRPC3, TRPC6, TSBP1, TTLL11, TTYH1, TXNL4B, TYRO3, UBE2G2, UNC13C,
UPB1, VASN, VIPR1, VSTM2B, VTI1B, VWA7, WDR54, WFDC3, WIPF3, WNK4, WNT7A, WSCD2, YIPF1, YPEL2, ZAR1, ZBTB17, ZBTB18, ZBTB8A, ZDHHC12, ZFPM1, ZFYVE28, ZMAT4, ZNF365, ZP1, ZSWIM6

Gene set: Genes Down-Regulated In Expression In R6/1 HD Mice GSE59571
Study: GSE59571
